Organism: Homo sapiens
Source: Enrichr library LINCS L1000 Chem Pert
Set type: genes differentially expressed after treatment with a drug or compound
Resource: https://clue.io/

Up-regulated or higher (30):
TIMP2, ADRA1A, C6orf62, IQGAP1, CREBL2, BZW1, LYRM1, NREP, DMAC2L, UBQLN2, BSPRY, CHMP6, PSIP1, DDX28, HSPH1, PHGDH, H2BC12, CORIN, ANGEL2, PTK2B, DYNC1LI1, MELK, CD79B, HCG4B, PKP3,
DDT, SH3BP5, SYNGR3, ICAM1, ANXA11

Down-regulated or lower (114):
ABCE1, ACO2, ACOX1, ADH5, AK2, AKR1C3, AKT1, ALDH4A1, ALDH7A1, ALPL, ANK2, APOE, ARHGAP32, ARHGAP33, ARHGAP35, ARID1A, ASMT, ATG4A, ATXN2L, AURKA, BCLAF1, BLOC1S1, CASP10, CCDC91, CCZ1,
CD164, CD24, CD55, CDC14B, CDH6, CHIC2, CHRNA4, CLCNKB, CLEC7A, CLN5, CNOT8, COPZ1, CSGALNACT2, CYSLTR2, CYTH1, DNAH9, EGFR, EIF5A, FTH1P5, FXYD7, GABBR2, GAL, GLP2R, HBB, HESX1,
IDH1, IDH3A, IFNW1, IFT122, IL1R1, IL22RA1, ISG20, ITGBL1, JAK2, KDM6A, KIAA0509, KLK13, LAMB4, MEAK7, NAV2, NCKAP1, NPEPL1, NPHS1, NPHS2, NRCAM, NRIP3, NRSN2, NRTN, NRXN2, ODAD2,
OGFRL1, OPRM1, P2RY14, PLP1, PLSCR2, PLXNA1, PODXL, PPFIBP2, PPIA, PPP1R14B, PRR16, RAB27A, RADX, RBCK1, REEP4, RIMS2, RNASEH2A, RPA1, RREB1, SERPINB3, SLC29A1, SLC30A10, SLC38A6, SLC38A7, SPINK2,
SRC, SRPK3, SSTR3, STAMBP, TESK1, TMEM94, TMT1A, ZNF783, ZNF787, ZNF79, ZNHIT2, ZNHIT3, ZNHIT6, ZSCAN12

Gene set: CPC012 SKB 24H-BRD-A63583287-10.0
